BRD-A48631911_-666_MCF7_6.0_h_10.0_um
Homo sapiens, Harmonizome dataset LINCS L1000 CMAP Signatures of Differentially Expressed Genes for Small Molecules

Set type: small molecule perturbation
Association: gene-small molecule associations by differential expression of gene following small molecule perturbation
Measurement: gene expression by L1000 assay

Increased expression (30):
1060P11.3, APOE, ARMCX2, C3, CAMK2N1, CFB, CX3CR1, CXCL14, EMP1, F13A1, FDFT1, HSPA6, IDI1, IFIT1, IGFBP7, IL17RB, INSIG1, IPO13, KCTD12, LDLR, MAFB, MSMO1, PSD3, SCML1, SERPINE2,
SLC2A6, SLPI, SRGN, TRAM2, VEGFA

Decreased expression (10):
- RBP1 (retinol binding protein 1)
- FABP5 (fatty acid binding protein 5)
- PDLIM5 (PDZ and LIM domain 5)
- MAT2A (methionine adenosyltransferase 2A)
- AEBP1 (AE binding protein 1)
- TENT5A (terminal nucleotidyltransferase 5A)
- CDK6 (cyclin dependent kinase 6)
- ASCL1 (achaete-scute family bHLH transcription factor 1)
- BMP2 (bone morphogenetic protein 2)
- RHOBTB3 (Rho related BTB domain containing 3)
